Gene list: BRD-A08187463_-666_MCF7_6.0_h_10.0_um
Species: Homo sapiens
Database: Harmonizome dataset LINCS L1000 CMAP Signatures of Differentially Expressed Genes for Small Molecules
Set type: small molecule perturbation
Association: gene-small molecule associations by differential expression of gene following small molecule perturbation
Measurement: gene expression by L1000 assay

Increased expression (10):
1060P11.3 ANOS1 EIF1AY ID1 KRT19 KRT7 PDGFRA RPS4Y1 TFF1 USP9Y

Decreased expression (8):
ITGA6, KDM6A, MTUS1, NID1, RAD21, RBP4, SRC, XIST
